Formoterol
Homo sapiens, Enrichr library LINCS L1000 Chem Pert Consensus Sigs

Set type: genes differentially expressed after treatment with a drug or compound
Resource: https://maayanlab.cloud/sigcom-lincs/#/Download

Up-regulated or higher (247):
ACTG2, ACTN1, AIFM1, AKR1B10, ALAD, ALDH1A1, ALDH1A3, ALDH2, ALDH3A1, ANO1, ANXA1, AREG, ARHGAP32, ASRGL1, ATP6V1D, B3GNT2, BAZ1A, BCL11A, BIK, BMX, BPHL, BSPRY, BTG2, C1S, C3,
CAMSAP1, CCDC6, CCKBR, CCL2, CD74, CD93, CDC20, CDC42, CDH3, CDS1, CEACAM5, CENPE, CENPF, CEP55, CHMP4A, CKS2, CLCN3, CMPK1, CNN1, COBL, CRYBG1, CRYBG3, CSRP1, CST3, CSTA,
CTSB, CTSH, CTSZ, CTTN, CXCL8, CYFIP1, DACH1, DEFB1, DEPTOR, DHRS3, DHRS9, DHTKD1, DLD, E2F2, EAPP, EGR1, EGR3, EIF5, ELOVL5, ENC1, EREG, ESRP1, FCER1G, FLG, FOSB,
FOXF1, FZD5, GALNT1, GALNT7, GASK1B, GCLC, GCNT1, GREB1, GRHL2, GSPT1, GSTP1, GTPBP8, HACD1, HACD3, HIPK1, HIPK3, HLA-DQA1, HLA-DRA, HLA-DRB1, IARS2, IDE, IDI1, IFITM1, IGFBP5, IKBKE,
IL6ST, IPO7, IRF6, IRF8, ITPR1, JPT1, KIF1B, KLK10, KLK11, KLK13, KLK6, KPNA4, KRT13, KRT5, KRT6A, LEFTY1, LGALS2, LMOD1, LSM5, LTA4H, LTF, LY6D, LY86, LYN, MAOB,
MAP7, MDFIC, MEIS2, MGP, MGST2, MME, MMP12, MS4A3, MSRA, MTMR11, MYB, MYCL, MYH11, MYLK, MYO5C, MYO6, NACC2, NAV3, NCBP1, NDC1, NEK2, NFYA, NHERF1, NMU, NPY,
NR2F1, NRP1, NUP58, NUP85, OAT, OLFM4, PALMD, PCCA, PCP4, PDK3, PDP1, PI3, PITX1, PKP3, PLBD1, PLN, POLR2L, PRKAR2B, PRKCH, PRPF4, PTBP3, QPCT, RAB11FIP1, RAB25, RAD23B,
RAP1A, RAP2C, RARRES1, RDH11, REPIN1, RGCC, RHCG, RNASE2, RNASE6, RNH1, ROGDI, RPS4Y1, RUBCNL, S100A7, S100A8, SAMHD1, SATB2, SCAMP1, SCD, SCEL, SELENOT, SERINC5, SERPINA3, SERPINB2, SERPINB3,
SERPINB4, SERPINB6, SERPINB8, SERPINF1, SETD2, SFRP1, SHTN1, SIAH2, SIK1, SLC12A2, SLC19A2, SLC2A3, SLC35A3, SMC2, SORBS1, SORBS2, SPRR1B, SPRR3, SPTSSA, SSX2IP, ST14, STC1, SVIL, SYK, SYNCRIP,
TACSTD2, TBC1D4, TCN1, TDRD7, TLK2, TM9SF3, TMOD3, TMPRSS4, TNC, TNFAIP3, TNKS2, TOX3, TSPAN5, TUBB2A, UCHL1, USP7, VSNL1, VWF, WASHC4, YBX3, YME1L1, ZBTB18

Down-regulated or lower (243):
CLU, CHD1L, GAREM1, LAMB3, KRT19, VPS28, SCUBE2, CXCL2, CXCL13, PDGFA, EPYC, PDZD2, OLFML3, PIP, ISG15, PQBP1, CLEC3B, PAPSS2, RARRES2, IFI27, LBP, ENPP1, EXT1, IGFBP4, SPINK1,
ZNF302, CRP, CLIP2, DKK2, BMP2, FXYD5, GUCY1A1, DNAJA3, IKZF1, ADIRF, NPY1R, ADARB1, UGT2B4, RBCK1, UGT2B15, CHAC1, ATF4, SDC4, RET, RHOF, C4BPB, MFAP2, ATP2A3, ASS1, FKBP4,
SV2C, STK10, CAMSAP2, MAMLD1, PLXNB2, TNNC1, PLEKHM1, PTH2R, ZBTB20, CLIC4, SUPV3L1, SLC38A4, NPIPB3, HAPLN1, LYPD1, MICALL2, PDE4DIP, TM4SF1, FBXO2, CKM, PON3, CYP1B1, OLFM1, OBSL1, RABAC1,
TMPRSS3, PCDH17, FBXW12, GNA15, SOWAHC, CHST2, IFIT1, MYBPC1, SEMA5A, FAM110B, IL17RB, GC, L1CAM, CD40, RBM34, MYL1, FOLR1, PTN, CLGN, SIKE1, KLF13, TIMM22, MN1, IL11RA, ITIH1,
KLHL41, CACNA2D2, MAGEA3, PCOLCE, MAGEA6, ASL, OXTR, UXS1, SCG5, TUBB2B, C9, STAB1, CP, FRZB, FGG, SLC26A3, XAF1, VPS37B, CBX1, CXCL14, MAGED2, LPCAT1, HSPA6, ZNF586, DNMT3A,
REEP1, SPP1, SNAI2, NFATC3, TENT4A, RHOC, LGALS3BP, FZD10, PEG10, RETREG2, OGN, C4BPA, LRRC15, FGFR2, HSD17B2, MEST, SOX9, SGCE, TWIST1, SLC20A1, ZNF160, ITM2A, PNMA2, EEF1A2, PCOLCE2,
UGT2B28, RTN2, FGA, IFI44, ADH5, TSPAN4, BTG3, FKBP11, JCHAIN, PGF, LY6E, DNAJC12, SOCS1, GZMA, KRT7, BICC1, GPC3, COL16A1, DHRS2, MYBL1, ADAMTS3, MMP19, IFI35, PTTG1IP, GSTM3,
PIP5K1B, MGLL, RRAD, PTPRC, RRBP1, LPL, CARD10, WDR13, ARNT2, SLAMF7, ABHD3, BIRC3, DAPK1, CYP26B1, NTRK2, TLE1, P2RX4, NOTCH2NLA, SH3BGRL3, DKK1, CYFIP2, PXDN, SLPI, SSR2, RGS16,
SDC1, FGB, SLC12A7, CYP4B1, TSPAN8, IFI6, MFAP4, RND3, HPGD, RUNX3, KMO, SAMSN1, IGFBP1, NRIP1, CLDN3, PID1, NELL2, TRIB3, FMOD, TGFB1, MAGEA12, FST, WT1, CDH11, FEZ1,
ADGRG2, QPRT, INHBB, ORM1, ANKRD36, EGFL6, ACAN, SEZ6L2, POLG2, ASNS, PDGFRL, TPBG, RELB, VCAM1, SRD5A1, MCOLN1, C2CD5, BGN
